Organism: Homo sapiens
Source: Harmonizome dataset Carcinogenome Chemical Perturbation Carcinogenicity Signatures
Set type: small molecule perturbation
Association: gene-small molecule perturbation associations by differential expression of gene following small molecule perturbation
Measurement: gene expression by L1000 assay

Increased expression (24):
FKBP14, ADGRE5, CXCL2, AGL, AGR2, ABHD4, SNAP25, RBM15B, MAP7, KDM5D, RBKS, CNRIP1, UBB, GNAI2, TLCD3A, TOMM34, COMP, RWDD2B, AKR1C3, DCUN1D4, KDELR3, PARP3, QDPR, CXCL3

Decreased expression (43):
- KRT14 (keratin 14)
- TM9SF3 (transmembrane 9 superfamily member 3)
- DNM1L (dynamin 1L)
- FASTKD5 (FASTK mitochondrial RNA regulator 5)
- TNIP1 (TNFAIP3 interacting protein 1)
- NUP85 (nucleoporin 85)
- UFM1 (ubiquitin fold modifier 1)
- MSN (moesin)
- S100A8 (S100 calcium binding protein A8)
- SGK1 (serum/glucocorticoid regulated kinase 1)
- CTNND1 (catenin delta 1)
- MT1X (metallothionein 1X)
- C2CD5 (C2 calcium dependent domain containing 5)
- CIAPIN1 (cytokine induced apoptosis inhibitor 1)
- MT2A (metallothionein 2A)
- SINHCAF (SIN3-HDAC complex associated factor)
- PTK2 (protein tyrosine kinase 2)
- FKBP1C (FKBP prolyl isomerase family member 1C)
- VAT1 (vesicle amine transport 1)
- ATP6V0B (ATPase H+ transporting V0 subunit b)
- HSD17B1 (hydroxysteroid 17-beta dehydrogenase 1)
- RESF1 (retroelement silencing factor 1)
- TRAPPC6A (trafficking protein particle complex subunit 6A)
- SMC1A (structural maintenance of chromosomes 1A)
- CDH5 (cadherin 5)
- CRK (CRK proto-oncogene, adaptor protein)
- CTLA4 (cytotoxic T-lymphocyte associated protein 4)
- HSD11B1 (hydroxysteroid 11-beta dehydrogenase 1)
- WDR45B (WD repeat domain 45B)
- DHX38 (DEAH-box helicase 38)
- NAT9 (N-acetyltransferase 9)
- DEPP1 (DEPP autophagy regulator 1)
- UBE2O (ubiquitin conjugating enzyme E2 O)
- CNIH3 (cornichon family AMPA receptor auxiliary protein 3)
- CTSB (cathepsin B)
- GPRC5C (G protein-coupled receptor class C group 5 member C)
- MDM4 (MDM4 regulator of p53)
- AREL1 (apoptosis resistant E3 ubiquitin protein ligase 1)
- SERPINF1 (serpin family F member 1)
- CYTH2 (cytohesin 2)
- R3HCC1L (R3H domain and coiled-coil containing 1 like)
- PTPRE (protein tyrosine phosphatase receptor type E)
- KRT15 (keratin 15)

Gene list: CRCGN016_MCF10A.TP53.M_24H:E06
diphenyl-p-phenylenediamine 11.16 um perturbation at 24 h in MCF10A.TP53.M (Carcinogenome)
